Compound: 6-benzylaminopurine
Species: Homo sapiens
Database: DSigDB
Evidence: expression signature from Connectivity Map microarrays

Up in HL60 cells (3):
FKSG49, LOC100505915, LOC402469

Up in PC3 cells (3):
- FUS (FUS DNA/RNA binding protein)
- GTF2H4 (general transcription factor IIH subunit 4)
- RAD23B (RAD23 nucleotide excision repair protein B)
